Set: BRD-K83708664
Species: Homo sapiens
Database: Harmonizome dataset LINCS L1000 CMAP Chemical Perturbation Consensus Signatures
Set type: small molecule perturbation
Association: gene-small molecule associations by differential expression of gene following small molecule perturbation
Measurement: gene expression by L1000 assay

Increased expression (231):
ACR, KYAT3, GPR137, SLC9A8, TRMO, LSM6, CCT6B, ELAC1, PCDHGA9, LOXL3, TAS2R4, MYO16, DNAJB12, THG1L, CBFA2T2, OR7A17, FAS, PRKG2, PRSS22, AIMP2, MYO19, CADM1, CFAP69, EMC9, TRAPPC9,
CHAF1B, CA6, CCR6, MTCH2, HSPB7, RBMX2, HOXD11, GML, EPM2A, SERPINB13, TMEM134, BRWD1, RMI1, LRCH4, GHSR, FOXJ1, CLUL1, RPSA, MED31, MKRN3, ID1, ZBTB14, MYO5C, ATP5MG, TP53TG1,
PMS2P5, IRF5, DNAAF1, PSMA4, AP5S1, INSL4, SKI, CEP170B, RBFA, DGCR11, CCK, SNRPD1, KCNG2, N4BP2L2, PANK2, DNAAF11, TFDP1, WARS2, MAD2L1BP, BOLA1, PHLDA3, ZBED1, CDC73, ZNF33B, C11orf58,
RPS3, RNF170, WTAP, ANP32B, GEMIN2, VAPB, SETDB1, DUS2, CASP4, CHMP6, GUCA1B, BATF, AMBRA1, COMT, FBXL8, CCNO, ABCA4, ITGBL1, FKBP6, PDXK, CYRIB, FOXC1, IER3IP1, NDST2, CHRNA10,
RPL21, GAB1, FOXG1, ZHX3, NOS1AP, STIMATE, LARGE1, RDX, PSMC1, PADI1, CCL18, GRP, ADAM29, RAB5IF, PAX2, OR2S2, TGIF1, ZNF629, ARHGEF17, TUT1, PRELP, EBAG9, NPY5R, RASL10A, MME,
JAK2, C1orf35, GPR132, ALG5, MCM4, ARHGEF10L, R3HDM2, MBD2, JMJD7, PRDM12, PSMA7, FAM215A, TMED1, ZFAND1, COMP, NEIL3, KCNJ6, PHF20L1, TIMM17B, XPA, ASCC1, SEMA6A, DGUOK, PYCR3, MTNR1A,
PILRA, GJA3, PARP3, PAXIP1, ABHD11, HACD1, TIAL1, CREBZF, PPP3CA, PDGFC, PAQR4, SLC5A2, UNKL, MAEA, KHNYN, TRIM33, PEX2, KCNK1, WDR73, SLCO1A2, BAG2, ZNF771, RBMX, TMPRSS5, COQ2,
CARD14, RNF111, ACP2, CAMK1D, ARHGEF38, KPLCE, ALDH3A1, SLC31A2, RPS17, FAAP24, CUTC, RPL12, ENTPD3, PNLIPRP1, SSTR4, TP53I3, MZT2A, HCG9, MRM2, BTG3, ARHGAP24, EED, KRT36, THOC7, PRRG3,
MAB21L4, CORT, HOXC4, NOS1, CHRNA2, SLC35G2, RPS3A, LSM8, LARP7, RFX3, NCF2, IFIT2, CINP, ASPH, TRIM66, CLBA1, POLR3K, MCMBP, CRLF2, NDUFC1, IDI2-AS1, PPA2, MCM7, PDS5B, PPP4R4,
IFT74, WDR4, ZNF7, LYRM9, ZNF839, MAP2

Decreased expression (185):
GP2, MTRR, SERPINB9, LY9, SLC5A1, MACF1, HCRTR1, PPP2R5B, SMARCA1, LOC730101, ATG4A, NGFR, ACHE, TPST2, MARK4, CEP85, LCK, ACO2, NAGA, MAN2A1, SERPIND1, KCTD12, MYCT1, TEX15, KCNJ14,
PDE1C, DMPK, ALDH7A1, CALCOCO2, DEPP1, GOT2, APAF1, OTC, RNMT, TXNL4B, GDNF, GUCA1A, SPRY4, ATG10, ABCA8, DMWD, TSPAN7, EXOSC1, PRKAB1, GPR25, SHROOM2, ITIH5, ADGRF5, CETP, SLC16A2,
MAGEC3, OTOR, FYN, ITGA9, USP32P2, PTPN11, SSBP2, HLA-B, INPP5K, CDC14A, COL4A1, NES, ITGA4, OR2B2, GPR50, CD5L, OGFOD1, CFDP1, CYP3A4, TTC13, AGO3, ABCB9, GLP2R, PLOD1, GYPE,
ABHD6, RNGTT, STAB2, ZNF473, KLF8, DCHS1, LARP4, ACSS3, IL36G, LIN37, CD72, ZMIZ1, ST3GAL1, CYLD, SRPX, KRT75, RAP1GAP, ATP2A2, ZIC3, DIO1, SAR1A, NFASC, ATG2B, CA5A, KCNH2,
KDR, OGT, GRB10, MON1B, PTPRA, CNPY3, RHCG, OLFML2A, PRKN, ACAP1, IL6ST, RPS6KA1, RUNX2, TRMT1, NOL3, CLCN1, CWC25, SAP30L, MYH8, ERBB3, GRK5, VIM, PTPRZ1, CNGB1, HSP90B1,
GCDH, ABCG5, TBX6, TBC1D29P, RND3, NPC1L1, GIMAP4, CHODL, MAN1C1, SPSB1, CYP3A7, RUNX1T1, MSX2, NPPB, MINDY1, CD3D, KCNIP1, FOXO4, UBE3B, BTG2-DT, NDRG4, DENND2A, WDR59, RIC3, HLA-C,
CD180, PSEN2, STAC, NRXN3, UBE2L6, PANK3, PLVAP, NONO, TCEA2, GLG1, GOSR2, CERT1, LRRC31, CD28, IST1, PRP4K, TAT, SH2B3, MAFK, IL32, ITPR2, MYBPC2, SENP5, HOXA5, PLAT,
IL11RA, F2RL3, TOMM70, TXK, POLR3G, SUOX, ZAP70, TMEM97, DCAF1, IFITM2
